HMX2
Homo sapiens, Harmonizome dataset CM4AI KOLF21J CRISPRi Gene Perturbation Atlas

H6 family homeobox 2. The protein encoded by this gene is a member of the NKL homeobox family of transcription factors. Members in this family are of ancient origin and play an important role in organ development during embryogenesis. A related mouse protein plays a role in patterning of inner ear structures. In humans, variations in a region containing this gene have been associated with inner ear malformations, vestibular dysfunction, and hearing loss. [provided by RefSeq, Aug 2012] (NCBI Entrez Gene Database, 3167)

Set type: gene perturbation
Association: gene-gene perturbation associations by differential expression of gene A following perturbation of gene B
Measurement: gene expression by RNA-seq

Increased expression (215):
SLC5A7, OLIG1, OLIG2, GABRA1, TAL2, MYOM3, ALPK2, CA1, FAM221B, NCKAP1L, IL5RA, PCDHGB3, SCGN, KLRK1, SPINK4, CAMP, FGL1, PRSS41, TMEM151A, HES4, GRXCR2, PCDH8, PPIAL4G, F2, STEAP4,
NWD1, ARSH, WAS, RHOJ, FXYD2, CD22, ASTE1, DBH, HES2, KCNU1, MEIKIN, DLL4, PNOC, FAM216B, BFSP2, PRDM13, BMP5, OR4D9, OR5M11, CDCP2, POU2AF2, DNAAF1, SRGN, FMOD, SLC2A7,
TMPRSS4, TEDDM1, MAGIX, PRDM7, CNTN6, TCERG1L, ACER1, H2BW1, CBY2, AJM1, ANKRD40CL, GPAT3, SLC7A13, MT4, PTH1R, ROPN1L, HNF1A, NPIPB8, FGFBP1, OR2A5, DNAI2, OSTN, DNMT3L, KLF17, ARHGDIB,
GPR6, SLFN11, LURAP1L, RLBP1, ACTL8, STARD6, SBSN, RASAL3, C1QL2, SLAMF1, BHLHA9, OR2AT4, GOLGA6L2, PIK3CG, KLRC3, BANF2, HP, SLC6A17, AKNAD1, HUS1B, APBB1IP, LMOD2, PLEKHN1, DSC1, CYP26B1,
FBXO47, CALHM1, RNASE11, CABP7, ZNF366, CCL23, NIM1K, EDN3, RESP18, SPATA31A1, CXCR2, LRRIQ3, SLC31A2, LRRC19, CYTH4, CLEC1B, MYLK2, LGALS12, GPR149, CASQ1, LAMB3, ADAM18, STH, MOS, CD27,
SPEF1, AICDA, ANKRD53, SIGLEC15, PRPH2, GPR62, SLC6A20, CA5A, LHX5, KCNK7, ANXA1, KCNJ13, ASAH2, TBC1D26, TMEM86B, PPEF2, CHAD, DCAF8L2, ST18, ABCA13, CD8A, LAMP5, ROM1, MAGEA11, ANGPTL5,
NNMT, CEACAM16, FITM1, SLFN12L, ZNF534, DDX43, C12orf42, LINC02983, SLFNL1, MDC1, GALNT8, ALOX15B, AQP3, TCF3, TRMT9B, DNAJB11, MAST3, ZNF514, B3GNT4, RASGEF1C, PNPLA1, UPK1B, SMUG1, TM4SF18, PIWIL2,
EBF2, BAP1, MIMS2, SENP3, GNB5, ARL6IP6, ARL8A, WDR19, TNKS2, XYLT2, NT5M, CPVL, SLC25A32, GARIN1B, TTF1, MRPS23, DECR2, MOXD1, BLACAT1, LANCL2, HTR4, NNT, STAB1, HIRIP3, ACACA,
RAB17, ZBTB45, C5orf24, TTC23, ASIC1, TLCD2, MESD, REXO1, EXPH5, MAPK13, GDF3, KHDRBS2, NFKBIL1, LIMS1, ZFX

Decreased expression (103):
TLE6, STAB2, NHLH1, C19orf38, RPA4, GRM6, MEI1, GFAP, CCNB3, RUNDC3B, MAPK11, ADIRF, CHRNA10, PADI1, TMEM45B, THSD1, CRYGN, LRRIQ4, KYNU, PSORS1C1, TMEM176A, GPRC5D, CLEC4A, PNLIPRP2, ILDR2,
ZFP92, FAM131C, ABCC3, ZACN, DND1, TTC22, KIAA0586, SLAIN1, ISOC2, CST6, LMCD1, STX19, SAMD10, EYA3, SERP1, TLE3, C6orf47, CHD4, RNASEH2C, MAP4K1, SIRT6, SPIRE1, CHMP5, GAPVD1, PPP1R42,
MYLK3, PIK3C3, OPRD1, TAPT1, ZNF554, GJA4, CORIN, ZNF292, RPAP2, SLITRK4, ZSCAN12, AHRR, MOGS, FER, NSL1, MACC1, UBA6, CATSPERG, TCEANC, SPDYE18, CLPSL1, ARHGAP9, VWF, LAMA4, ATOX1,
PRSS3, CD37, RPH3A, U2SURP, GTF3C2, MAN2B2, SYP, IRF6, RPS25, FMC1, CENPS, DRC9, MRPL55, PTPN5, LSG1, GNPTG, FAM124A, KLHL9, POLR3A, PRPF6, CTPS1, PNKP, MAT2A, LRP4, DENND10,
STN1, GLYR1, MDK
